Experiment: IRF3
Species: Homo sapiens
Database: ChEA3 benchmark signatures
Content: genes that change after knockdown of a transcription factor in a lymphoblastoid line

Genes (600):
AAR2, AASDHPPT, ABCD3, ABT1, ABTB1, ACADVL, ACER3, ACKR1, ACP4, ACP5, ACSL3, ADAM10, ADAT3, ADCY10, ADHFE1, ADIRF, ADPRS, AHI1, AIFM2, ALAD, ALDOC, ALG6, ALOX5, ALOX5AP, ANKRD22,
ANXA2, AP2S1, AP3M2, APLP2, APOBEC3B, APPBP2, APPL2, AQP9, ARF3, ARHGAP23, ARHGAP27, ARHGEF17, ARL2BP, ARMC1, ARMCX3, ARRB1, ASB2, ASH2L, ATAD2, ATL3, ATP4A, ATP5F1B, ATP8B2, AVPI1, B4GALT7,
B9D1, BAG4, BASP1, BCAR3, BCKDK, BCL3, BEX2, BHLHE40, BRD7, BSPRY, BZW2, C16orf96, C19orf44, C22orf46P, C5, C8orf48, C8orf58, CA12, CALM1, CARD16, CASD1, CBR4, CCDC106, CCDC28A, CCHCR1,
CCL17, CCND2, CCR7, CCR9, CD1C, CD53, CD69, CD83, CDC7, CDCA3, CDCP1, CDK1, CDK2, CDK5, CDKN3, CEACAM21, CEBPG, CENPI, CEP170, CERS6, CETN3, CHCHD6, CHMP2A, CHST15, CHSY3,
CLCN3, CLDN10, CLDN12, CLEC4A, CLIC1, CLIC6, CMSS1, CNOT6L, COL5A1, COMT, COQ10A, CPT2, CPXM1, CREG1, CRKL, CRYBG1, CSTF1, CUTA, CWC27, CXCL14, CXCR4, CYBRD1, CYP11A1, CYSLTR1, DACT1,
DANCR, DBNDD1, DCAF15, DEPDC1B, DHRS9, DIAPH2, DKFZP586I1420, DMXL2, DNAJB4, DNAJB9, DNAJC14, DNPEP, DOCK11, DOK4, DPY30, DPYS, DUSP13B, DUSP4, DXO, DYM, DYNLT1, EDC4, EDRF1, EEF1A2, EID1,
EIF2AK3, EIF2S3, EIF3B, EIF4E2, ELK4, ELMO1, EMID1, ENG, EPB41L5, EPOP, EPSTI1, ERCC4, ERGIC3, ERRFI1, ESPNL, EXOC4, EXOC7, F11R, FAM120C, FAM149A, FAM161A, FAM167A, FAM218A, FANCB, FAS,
FASTKD2, FAT1, FBRSL1, FBXL5, FBXO2, FBXW8, FCGBP, FCSK, FEZ1, FEZ2, FFAR2, FGF11, FGF18, FGFR4, FHL2, FIGNL1, FKBP1A, FLCN, FMNL3, FOSL1, FOXJ2, FOXJ3, FSCN1, FYCO1, GALC,
GALE, GAS2L3, GCAT, GFM2, GFOD1, GFOD2, GFRA2, GHDC, GID4, GIN1, GJB2, GLB1L, GNA12, GOT1, GPAM, GPAT3, GPER1, GPR146, GPX7, GRAMD1A, GRAP, GRPEL1, GSTZ1, GZF1, H2AC20,
H2AC6, H2BC9, H3C7, HARS2, HAUS1, HAUS8, HDAC8, HELLS, HES4, HHEX, HK2, HMG20B, HNRNPM, HOXC13, HS1BP3, HSF1, HSF2, HTATIP2, IARS2, ICE1, ICOS, IFI27, IFI44L, IGFLR1, IL23R,
IL32, IL40, IMMP2L, IMPA1, IMPDH2, ING4, INO80C, INSIG2, INTS3, IPO13, IRAK1, IRF3, ITGA4, ITGAX, ITIH1, ITM2C, ITPRIP, IZUMO4, JUNB, KAT6B, KATNBL1, KAZALD1, KCNAB2, KCTD21, KCTD5,
KIF7, KLF2, KNL1, KPNA3, KRABD4, KREMEN2, KRT18, LAMP3, LAPTM5, LAT, LAX1, LDC1P, LGALS1, LGALSL, LHPP, LHX2, LIG4, LINC00339, LINC00467, LINC01102, LINC01915, LITAF, LITATS1, LMAN2L, LOC100506548,
LOC401463, LOC440934, LRRC26, LTV1, LYRM9, LYZ, MAD2L1BP, MAL, MAML1, MANF, MAP2K6, MAP3K12, MAP4K2, MARCHF5, MCM7, MCOLN1, MED13L, METAP1D, METTL25, METTL4, MFSD1, MGMT, MIR221, MIR302C, MKNK2,
MMAB, MOB3A, MPC1, MPHOSPH10, MRFAP1, MT1G, MTFR2, MTHFD2L, MTHFSD, MTLN, MVK, MYD88, MYH10, MYO1G, MYO9B, MYOM2, MZF1, NAA80, NCAM2, NCAN, NDUFA6, NEDD4L, NEO1, NEUROG2, NFATC3,
NFIL3, NFKBIL1, NHLRC3, NICOL1, NIPAL3, NIPSNAP3A, NME4, NPL, NSUN2, NTRK2, NUP50, OARD1, OGFRL1, OSER1, OTP, PACSIN2, PAFAH2, PALLD, PATL1, PCBP4, PDCD6, PDGFRB, PDLIM5, PDXDC1, PFKFB3,
PGK1, PGRMC1, PHF12, PIEZO2, PIM3, PIPSL, PIWIL4, PLEKHA1, PLIN2, PLXDC2, PMF1, PNKD, PNKP, PNMA1, POLB, POLR1D, POLR1G, PPIF, PPP1R12C, PPT2, PRDM1, PREPL, PRKAG2, PRKCH, PRR7,
PRXL2C, PTRHD1, PTS, PTTG3P, PYCR3, RAB11FIP2, RAB3C, RAB9A, RABL2A, RAMP2, RANBP6, RAPGEF2, RBCK1, REPS1, RFLNB, RFXAP, RGMA, RHOH, RHOT2, RHOU, RIPK3, RLF, RMI1, RMI2, RNF114,
RNPEP, RNPEPL1, RO60, RPL29P2, RPL7L1, RPS6KA4, RRAGB, RTF2, RTL8A, S100A11, SAE1, SCARB2, SCNN1D, SCYL1, SDC1, SDC4, SECISBP2, SELENOS, SEMA4D, SEMA6A, SERINC3, SF3A3, SGPP1, SH2D2A, SH3BP2,
SH3TC1, SHF, SIPA1L3, SLC24A1, SLC25A29, SLC2A11, SLC2A14, SLC2A5, SLC35A3, SLC35B1, SLC38A10, SLC61A1, SLCO1B1, SLTM, SMARCB1, SMNDC1, SNORD35B, SNX25, SNX5, SPAG5, SPATS2, SPCS1, SPCS3, SPEM2, SPIN3,
SPPL3, SPRY1, SPSB2, SRCAP, SSRP1, ST3GAL1, ST6GAL1, STK11, STK35, STX17-AS1, SUCLG2, SUPT5H, SURF2, SV2A, SVBP, TADA2A, TADA3, TAF1B, TAFA4, TAGLN, TALDO1, TANGO2, TANGO6, TATDN2, TBC1D10A,
TBC1D10B, TBCEL, TCEAL5, TCF20, TCF25, TCFL5, TEC, TEDC2, TEF, TERF2IP, TGFB1I1, TGM2, THEMIS2, THNSL1, THYN1, TIMM21, TIMM44, TIMP1, TMBIM4, TMEM214, TMEM38A, TMEM9, TMEM97, TMOD1, TMPO,
TNFRSF11B, TNFRSF9, TNFSF13B, TNIP3, TOM1, TOMM5, TOX4, TPD52L1, TPD52L2, TRAPPC4, TRIM24, TRIM35, TRIP10, TRPC4AP, TSC1, TSPAN5, TTC3, TTLL4, TUBG2, TUBGCP4, TXNDC11, UBAC1, UBE2E2, UBE2K, UBE4B,
UBOX5, UBXN1, UBXN2A, UGDH, UHMK1, UNQ6494, UPB1, UPF1, USP37, UTP11, VASH2, VAV1, VCAM1, VCPKMT, VKORC1, VMA22, WDR6, WFDC2, WSB2, XPNPEP1, YAF2, ZBTB4, ZBTB46, ZDHHC16, ZDHHC6,
ZFAND2B, ZFP36, ZFP69B, ZNF165, ZNF197, ZNF200, ZNF205, ZNF215, ZNF24, ZNF296, ZNF304, ZNF333, ZNF431, ZNF507, ZNF551, ZNF552, ZNF576, ZNF597, ZNF630, ZNF654, ZNF76, ZNF830, ZNF93, ZSCAN12, ZSCAN9
